Organism: Rattus norvegicus
Source: Enrichr library DrugMatrix
Set type: genes differentially expressed in rat or human cells and tissues after a compound
Resource: https://ntp.niehs.nih.gov/drugmatrix/

Up-regulated or higher (275):
Abcb10, Acsl4, Acyp1, Adrb2, Adss2, Akt2, Alas2, Aldh3a2, Alox15, Alpk3, Ankrd13c, Anp32e, Arf4, Arf5, Arhgap27, Arrb2, Atg12, Atosb, Atp1b3, Atp2b1, Aurkb, Bcas2, Bles03, Bnip3l, Bpgm,
Bri3, Btg2, Bzw1, C17h6orf62-ps1, Ca2, Cav1, Cblb, Ccna2, Ccni, Cd36, Cd53, Cdc25b, Cdk1, Cdkn2c, Cept1, Churc1, Ckap5, Clp1, Clu, Cnp, Cox18, Cpeb4, Ctbp1, Cux1-ps1, Cxxc5,
Cyb5r4, Dalrd3, Ddx39a, Ddx42, Ddx50, Dennd5a, Dhrs1, Dhrs11, Diaph1, Dnajc9, Dohh, Dusp3, Dusp7, Dync1i2, Eef1e1, Egln1, Ei24, Eif5, Eln, Emb, Ergic1, Etnk1, Fam117a, Fam174a, Fbh1,
Fcgr3a, Fech, Fkbp1a, Flna, Foxn3, Fundc1, Furin, Gabarap, Gadd45a, Gapvd1, Gda, Ggh, Ghdc, Glod5, Glul, Gnb1, Gpcpd1, Gpha2, Gripap1, Gsta2, Guk1, Gusb, Gypc, Hal, Haus4,
Hbs1l, Hemgn, Hfe, HIAT1, Hipk1, Hk1, Hnrnpa1, Hnrnpk, Ibsp, Ifit1, Incenp, Inpp5b, Ip6k1, Irf2bpl, Katnbl1, Kcna2, Kel, Pnp, Kmt2c, Lage3, Laptm4b, Lgals3bp, Lig1, LOC120102456, LOC685548,
LOC690109, Loxl1, Lrba, Ltbp4, Mbd3, Med25, Mfge8, Mier1, Minpp1, Mki67, Mknk1, Mkrn1, Mob2, Mpst, Mrfap1, Mrps24, Mrps5, Msmo1, Mta2, Mtus1, Myadm, Mybl2, Myh9, Nap1l4, Ndel1,
Ndufb11, Nedd4, Nek9, Neu2, Nfe2, Nlrp6, Nnt, Notch2, Numb, P4hb, Pabir1, Papola, Pcbp1, Pdgfrb, Pecr, Perp, Pgk1, Pgm2l1, Phospho1, Pik3cd, Pip5k1c, Pitpnb, Pklr, Plcg1, Pld2,
Pofut2, Pole4, Pom121, Pon2, Ppfibp1, Ppp1cb, Ppp1r9b, Ppp2cb, Prelid1, Prf1, Prg2, Prkar2a, Prph, Prps1, Prr13, Psmd11, Psmd2, Psmd3, Ptpn6, Racgap1, Rai14, Rassf5, Rb1, Rbm3, Rfc2,
RGD1563521, Rnf10, Rnf26, Rnps1, Rpp30, Rps20, Rps6, Rrp7a, Rsad2, RT1-Da, Rtn1, Sars1, Sec11a, Septin4, Septin5, Septin9, Sert1, Sertad2, Shisa5, Shmt2, Slc40a1, Slc6a18, Slc7a12, Slco2b1, Slpi,
Sltm, Smad5, Smco4, Snw1, Snx3, Snx5, Sp110, Sparc, Stip1, Stk10, Stmn1, Stradb, Sumo3, Taldo1, Tatdn2, Tcf7, Tcp1, Tcp11l2, Tfrc, Tgfbr1, Thada, Thpol1, Tjap1, Tln1, Tmcc2,
Tmem176a, Tmem43, Tmpo, Trak2, Tuba1b, Tubb4b, Txn1, Txnip, Ube2b, Ube2z, Ubl3, Ubqln4, Urod, Usp7, Vamp2, Vdac3, Vps51, Wbp2, Wipf1, Wsb2, Xab2, Xpo7, Ybx3, Ypel4, Zfp36l2

Down-regulated or lower (325):
Rps5, Eif3g, Psma6, Clns1a, Tspan3, Cdh1, Rpl10a, Atp5f1a, Unc50, Inhbe, Rpl12, Psmb9, Ppp4r3a, Hmgb1, Pcyt1a, Rps10, Rps15, Trir, Il2rg, RT1-DMa, Tacr1, Iah1, Klf4, Oas1k, Cox7b,
Fmnl1, Arhgap4, S100a4, Rps11, Ostf1, Tagln2, Hsbp1, Selenow, C1qc, LOC100910973, Acta2, Hck, Tpsb2, Fbl, Nap1l1, Snrpb, Fcna, Ssr3, Cd74, Zcchc7, Plac8, Tyrobp, Selenop, Pts, Coro1b,
Rab5if, Nfkb1, Rab8b, Lamp1, Farsb, Hrg, Ddx27, Ccl5, Cops6, Macroh2a1, Cstb, Cfl1, Tomm20, Ybx1, Mrpl53, Ccl6, Acp5, Rraga, Slu7, Lsp1, Rpsa, Ppp1ca, Tagln, Uqcrc2, Cbfb,
Tbce, Rps19, Cotl1, Igfbp3, Lgals3, Eif3a, Psma5, Lgals1, Tardbp, Nlgn2, Ptpn11, Lrg1, Fth1, Id2, Tpm4, Psmb10, Pycard, Snx2, Grn, Pias3, Blk, Casp2, Commd4, Atp5mc1, Nisch,
Rpl35a, Hmbs, Ctsh, Srsf5, Csrp1, Anapc11, Cycs, Cr1l, Bin1, Cert1, Rpl6, Adgre5, Naaa, Popdc2, Mgmt, Micos10, Nop53, Sdhb, Cdc5l, Ccdc47, Faap24, Usf2, Zbtb7a, Nudc, Anapc5,
Rbis, Papss1, Arpc1b, Isca2, C18h18orf32, Fam120a, Ddx6, Jtb, Aif1, Ctss, Spop, Zc3h7a, Gngt2, Trim5, Bach1, Psma4, Unc93b1, Canx, Kmt5c, Prkd3, Traf3ip3, Ran, Rps7-ps20, Prdx1, LOC498277,
Samm50, Pfdn1, Ewsr1, Swi5, Arap1, RGD1561181, Impact, Rpl13a, Dnajc3, Atp6v1c1, Chmp5, Rarres2, Mmp2, Prpsap2, Chd4, Msh2, Hnrnpm, Ndufa3, Lsm5, Il16, Sptbn1, Rpl21, Capn15, H2az2, Alad,
Mrps23, Atp6v1f, Hectd1, Rnasel, RGD1309362, Zfp36l1, Sub1, Srsf11, Tmem14c, Vipr1, Fcmr, Phb2, Asxl1, Banf1, Erp29, Irf7, Nptxr, Eif2s2, Pilrb2l2, Sp140, Limd2, Lyz2, Hmgn3, Akap17a, Gatad2b,
Dnase1l3, Med1, Tbca, Ywhag, Ifngr1, Tmem256, Gmfg, Cops9, Pcna, Ccdc80, Psme1, Chst10, Nedd8, Nubp1, Septin1, Chchd3, Psmb3, Ndufa5, Rpl29, Msrb1, Vps29, Ptp4a3, Cxcl12, Araf, Clic5,
Copb2, Ndufb8, Ankrd10, Larp4b, Rpl39, Ldha, Mdh2, Hmga2, Cib1, Mgat3, Nme2, Tpt1, Bloc1s2, Npm1, Eif2s1, Rasa3, Tln2, Dek, Ppp1cc, Apoe, Cyb561a3, Lamtor2, Psmb4, Mgat1, Calm2,
Yipf1, Rps3a, Cndp1, Ptprj, Itgb2, Rab24, Rpl10, Cavin1, Eef2, Tnf, Ptpn18, Nsa2, Cmtm7, Hand1, S100a9, Arhgdib, Mrpl43, Usp3, Scn4a, Ripk3, Gpnmb, Zfand6, LOC685020, RT1-DMb, Mrpl17,
Ly86, Il1b, Kansl2, LOC641523, Helz2, Eef1b2, Tram1, Psma2, Dock8, Fads3, Npy, Cd40, Uqcrh, Rpl32, Atp5f1d, Prpf38b, Akap8l, Ciao2a, Ccr5, Lcp1, Cox7a2l, Atp5mc2, Use1, Adora3, Mrpl41,
Myo9b, C1qb, Selenof, Ywhah, Rps17, Ccdc12, Arl5c, Foxa3, Cd37, Anxa1, Hspa8, RGD1565157, Git2, Smim7, Tcof1, Stat2, Rnaset2, Tsc22d4, Prdx2, C1qa, Hypk, Adra1b, Asic3, Fkbp11, Smim14

Set: Lomustine-8.75 mg/kg in Corn Oil-Rat-Spleen-1d
